Almorexant
Homo sapiens, Enrichr library LINCS L1000 Chem Pert Consensus Sigs

Set type: genes differentially expressed after treatment with a drug or compound
Resource: https://maayanlab.cloud/sigcom-lincs/#/Download

Up-regulated or higher (247):
ALDH1A1, CEP55, EIF5, SNRPB, ASPN, CALR, LTA4H, CETN2, PON3, F5, PDAP1, MAP3K1, CCN5, RUFY3, DSP, RPL10, CAPG, ACOT7, GNAS, INAVA, SCD, ASCL1, PPFIBP2, PFN2, RIPOR2,
GFPT2, PEPD, STK26, TMX4, EMP3, KRT18, SLC2A3, RAB25, ODC1, YBX3, LUM, MLLT11, SEC23B, COL6A2, ITGB1BP1, TNFSF10, TCF7L2, PRKACB, SCNN1A, PHLDA2, CHGB, ACTN1, OAT, POSTN, DCAF16,
ALDOA, PDIA6, CDH3, LMNB1, E2F2, SRD5A1, PRELP, SULF1, HOOK2, LDHB, TAGLN2, SLC5A6, INSIG1, EPS8L2, SEMA4D, KRT7, CHMP3, G6PD, MREG, CHRDL1, KRT19, FXYD5, ID1, PFKP, PITX1,
HACD1, ADH1B, MRPS12, SCN3A, MTMR11, FBLN5, MMP12, SFRP1, TLR4, RCAN2, CHP1, L1CAM, PBX3, VCAN, IRF8, RNH1, S100A14, MAGEA12, BSPRY, DGKZ, S100A10, GCH1, TNFRSF25, MOXD1, CLDN7,
MSRB2, CXCL9, PMM2, RRS1, GTPBP8, PERP, PDXK, CREB1, TMEM158, CRIP1, COG5, IKBKE, CD1D, GINS4, SLC7A7, ST14, TRMT2B, HLA-DQA1, NR4A1, GNG4, LDLR, MSMO1, SLC25A6, KLF2, CILP,
CDC6, RRAS, PSIP1, NDN, ESRP1, TXNDC9, ENTPD6, AP1M2, EGR1, MCM10, ALDH3A2, EGR2, BSG, ATP6V0E2, DHCR7, CD52, HACD3, CTSK, OAZ1, SVIL, OSR2, HK3, CALML5, FABP7, DCT,
CD44, TGM2, FASN, NSDHL, NAAA, TNFAIP2, FGL2, ANP32E, HES1, CCNB1, SCPEP1, PGC, PRPF4, PLAUR, RFC3, GSTP1, PPID, MBOAT7, TUBA1A, TNFSF13, DLST, PRMT1, GEM, SINHCAF, IL13RA2,
PCP4, FXYD6, DICER1, THBS2, SAMHD1, AP1S1, APLP2, FAR2, DSTN, SLC39A4, EPCAM, SCG5, LIMD2, GPX3, PSAP, DPYD, RPL39L, NRBP1, C1S, ADA2, PDIA3, TCEAL2, KDELR1, SREBF1, PCSK1,
LGALS2, MAGEA4, AKR1B1, CAST, SYT11, KRT8, AMIGO2, S100A7, POLE3, GCHFR, EIF2S3, ADGRE1, UCHL1, FCN1, COL4A6, GINS1, HPCAL1, SPINT2, TIAM1, IRS2, IMPA2, FLNA, PDSS1, DNM1L, ITK,
PCK1, GNB2, TRAPPC3, PGAM1, PTGIS, ABITRAM, JUNB, BEX4, MCUB, AP1S2, GLS, CXCL13, ENO2, PTTG1, INSM1, EXT1, CCL19, AKR1B10, ESD, IL32, BANF1, SRSF1

Down-regulated or lower (243):
SLC38A2 ASS1 NVL RAPGEF5 STC2 FLNC CLEC2B SCUBE2 HOXC6 PLPPR4 ADGRL4 RPS6KA2 DENND1B FCGR3B ARG1 SLC2A1 SLC7A11 LYPLA1 ITPRID2 MTMR2 IFIT1 KIF13B S100A9 TYROBP DAXX
SPRY1 ABCC3 SERPINI1 S100P CD163 KLK6 CXCL3 CNOT4 PRKCH AQP3 RGS1 CST7 ACSL5 CYP4B1 DEFA4 GJA1 MX1 TCN1 MERTK GADD45A KCNJ2 BAZ1A IRS1 C2CD2 ETV5
NAV3 ZHX2 C1QB SEMA3A PAN2 CDR2L IFI27 LIMK2 PRG2 RPS27L LYN HBD INHBB DEGS1 TFPI DNAJB6 ADAM28 PID1 MGLL SCGB2A1 ITM2C NPTX2 WBP1L PTGS2 ADIRF
LYZ BCAS1 CLC MPZL2 SYT1 PDGFD COLEC12 INSR GNA15 ABCC5 SRGN S1PR1 FSCN1 CAP2 RGCC TMT1A ADCY9 CIAO3 MAST2 TNFAIP6 SWAP70 TM9SF3 ASXL2 PIK3C2B TRPM4
COL5A1 PCM1 S100A8 HTRA2 ENPP4 ARNT2 GDF15 DYNLRB1 BACE1 PPBP IRF7 TFF3 RYBP KRT23 PCGF3 TPM2 HERC6 MARCKS SYT17 WNT5A ADAP2 IFI44 SEC62 GNAI1 RCAN1
USP18 ELL2 SPAG16 CFI PLS3 DCLK1 DNAJA3 MDK APOLD1 FCGBP NTRK2 CDH5 SLC2A10 ASRGL1 CLEC5A PTPRZ1 RAB40B TBC1D12 DOCK9 CHL1 BPGM CAV2 AQP1 RAPGEF2 RTN2
LMO2 LAMB1 SNX11 A2M RNASE1 SPON2 COBL GZMB ISG15 MFAP3L COXFA4 PF4 CRAT VWF FAM107A PRRG1 CA2 SPP1 MT1M ABCB1 EEF1A2 RBP1 SLC38A1 EIF1AY PDGFA
ARHGAP29 PSAT1 MAGED2 RCN1 DOCK4 SEZ6L2 STEAP1 PDGFC RGL1 CSNK2A2 CCDC86 OAS3 PRDX2 ANGPT2 TSPAN13 TPST2 FGFR3 CLDN5 OLFML2B PCOLCE VEGFA PPARG SELENOP ZNF395 ANPEP
PRR5L IGFBP4 ARID5B TMEM87A TGFBR2 TGFBI CDH11 MET CXCL14 PCCA PCDH17 SLC30A1 ADGRG2 HS3ST1 TCF4 GPR37 AUTS2 PLAAT3 IFI6 HBB TSPAN7 CD93 IGF1R UROD OLFM1
STIMATE VASH1 RGS10 GMFG RPS4Y1 CHMP5 NMRK1 RNASET2 IFI44L VCAM1 PCSK6 CCL4 NID2 PRF1 REPS2 ZBTB16 NOTCH3 EAPP
